Organism: Homo sapiens
Source: Enrichr library LINCS L1000 Chem Pert Consensus Sigs
Set type: genes differentially expressed after treatment with a drug or compound
Resource: https://maayanlab.cloud/sigcom-lincs/#/Download

Up-regulated or higher (247):
A2M, ACAA1, ADAMTS1, ADGRF5, ADGRG6, ADM, AKAP12, ALCAM, ANGPT2, ANPEP, ANXA3, APOD, AREG, ARG2, ARHGAP29, ATP1A1, BAMBI, BCL2A1, BEX3, BEX4, BID, BMX, CALD1, CALML5, CAMK2N1,
CAST, CCL22, CCNF, CCNI, CD40, CD55, CDCP1, CDH5, CEP57, CFI, CHN1, CLC, CLCA2, COL15A1, COLEC12, CRELD2, CTDSPL, CXCL12, CXCL8, DAXX, DCN, DEGS1, DHRS3, DIRAS3, DKK1,
DLC1, DLK1, DLX5, DNM1L, DOCK9, DPP4, DSG2, DTX4, DUSP4, DUSP6, DYNC1H1, E2F2, EDN3, EFEMP1, EFNA5, EGR3, EIF5, ELF5, ELOVL2, ENG, EPB41L4B, EPCAM, ERGIC2, ESPL1, F2RL1,
F5, FABP4, FAM3C, FARP1, FOSL1, FSTL1, FTH1, GABRP, GDF15, GEM, GNAS, GPD1L, GPM6B, GRB7, GREM1, HBB, HIP1R, HLA-DOB, HMGA1, HOMER1, HSPH1, IER3, IGLL1, IL18RAP, IL1R1,
INPP4B, ITGB6, JCHAIN, KANK1, KIF20A, KLK5, KRT14, KRT17, KRT23, KRT5, KRT7, KRT81, KYAT3, LAMA4, LAMB1, LAMP3, LGALS1, LIF, LPL, LTA, LY6E, MAB21L2, MAGEA3, MAGEA6, MALL,
MAMLD1, MAPK13, MARCKS, MDK, MKNK2, MME, MMRN1, MPDZ, MPZL2, MT1E, MT1F, MT1G, MT1H, MT1HL1, MT1M, MT1X, MT2A, MYH11, MZT2A, NEDD9, NID1, NMU, NNMT, NRIP1, NRN1,
NRP1, NT5E, NXN, OLA1, PARVB, PDCD4, PDE4B, PDGFRA, PGF, PKIG, PLA1A, PLCB1, PLEKHJ1, PLIN2, PLK1, PLXNA1, PNMA8A, POLR1D, PPL, PPP2R3A, PRAME, PRG2, PRSS21, PRSS8, PTOV1,
PTPN3, PTX3, PUF60, PWP1, RAI14, RELN, RFTN1, RIPK4, RNF128, RPL14, RPS27L, RPS6KA2, RRAS2, RRP8, S100A7, S100A8, SCGB1D2, SCGB2A2, SCUBE2, SEC14L1, SEMA5A, SERPINE2, SF3A2, SFRP1, SGCE,
SHROOM2, SLC38A2, SLIT3, SNRK, SNX11, SPOCK1, SPRY4, SRGN, SRPX, STAR, STC1, STEAP1B, STK10, STX1A, TACSTD2, TAF1D, TCIM, TESC, TFPI, TFPI2, TFRC, TGFBR3, TGM2, TIAM1, TIMM9,
TM2D3, TM4SF1, TM4SF4, TM9SF3, TMED5, TMEM204, TMX4, TNIK, TP63, TRIM2, TRIM28, TSPYL5, UGT2B28, USP13, VEGFC, VTCN1, VWF, WWTR1, XCL1, ZBTB16, ZFP36L2, ZNF586

Down-regulated or lower (243):
AKR1C2 AKR1C1 SLC7A11 AKR1C3 TCTA ACKR3 RHOB EPB41L3 KCNN3 SERPINB1 TMEM14A RASA4 ACADL TSPAN12 RIOK3 CD9 HLA-F ACTA1 CEACAM6 NDFIP1 MAL PHACTR2 CDA NPL HMGN5
PAAF1 STK38 ETNPPL KANK2 KIAA0753 TFF1 ABCC5 ADGRE5 IFT74 RBPMS FHL1 SNAP25 IFI44L EMX2 RRS1 CX3CR1 SH3BGRL IL6R HSD17B11 SORD DNAJB14 IL10RB CETN2 RASSF4 YIPF6
ANXA2 ARB2A DUSP1 RAP2A ALDH3A1 NPR3 BLNK TMEM176B PGAM1 KLF2 RCBTB2 BHMT2 TNS1 PPP2R5E THBS4 SLC1A4 VAMP1 CALCB CES1 IRS1 CSF1R ADH1C SERPINA1 IRF9 ZIC1
IMPA2 SERINC5 FBXO11 CITED2 MXI1 HMOX1 IKZF1 CDH2 GPX2 VSNL1 BLVRB NACC2 ZEB2 ADCY7 ITM2A NSDHL NQO1 HLA-DQB1 NDUFA8 KCNK12 TM7SF2 ID3 ENPP1 ESR1 PLVAP
GLIPR1 CYBB DNTT SYNJ2BP SRD5A1 RALA ABHD4 TLR4 PBXIP1 NPTN INSIG1 SSBP2 RTN3 OLFML2A ASS1 PGD RIMS3 NEFH OLFM1 TGFB3 MS4A6A CRIP1 NHERF1 IL2RG PTPRD
BPGM AP1S2 COG7 CLEC4A BBOX1 SCD GCLC OAS1 SELENOT CAP2 ALDH2 AGR2 ANXA5 TSPAN8 ANXA6 RIDA DYNC1LI2 UBE2G2 FYB1 RBM47 MLLT3 IFI27 GCA NAT1 CLU
ARPC1A ASTN2 HMGCS1 FRS2 CLCA4 C1QA GPER1 F8 GPX3 CXCL3 SERPING1 PRUNE2 CRIPT SLC27A2 IFIT1 CSRP2 EAPP AK1 COMP SELENOP TIMP3 ARHGEF12 FBXO2 RPA3 CRYAB
HSPB8 SLC38A6 ST6GALNAC2 CCK ADGRG2 RARRES2 TUBA1A YWHAH DAPK1 PDZK1 ARL3 TMEM176A EMP3 FUCA1 ERH ID4 CYP2J2 CEACAM5 SLC39A8 GNAQ WT1 ACTR2 CLEC7A SLC15A2 CD14
SLC16A1 STK26 ATP6V1D GLUL DPYSL2 CUX2 NAP1L3 FGL2 AKR1B10 GSTA4 PIM1 SLC35D1 RTN4 PTER PSAP RGS13 PDE6D PGGHG ABCG2 MYB BEX1 PPFIA1 COPS7A TSPAN7 ATP6V1B2
ABHD6 PIK3C2B ID2 NOX1 LAIR1 GPX1 ACTC1 EIF4E FGGY ADAM28 GDPD5 DACH1 KCNAB2 GALNT14 STAB1 MAFB CKB KRAS

Gene set: Dieldrin
